CPC009 HEPG2 6H-BRD-K40373196-10.0
Homo sapiens, Enrichr library LINCS L1000 Chem Pert

Set type: genes differentially expressed after treatment with a drug or compound
Resource: https://clue.io/

Up-regulated or higher (105):
- ABCD3 (ATP binding cassette subfamily D member 3)
- ABHD6 (abhydrolase domain containing 6, acylglycerol lipase)
- ABR (ABR activator of RhoGEF and GTPase)
- ACAA2 (acetyl-CoA acyltransferase 2)
- ADH5 (alcohol dehydrogenase 5 (class III), chi polypeptide)
- AKAP8 (A-kinase anchoring protein 8)
- ARHGAP19 (Rho GTPase activating protein 19)
- ATP6V0A1 (ATPase H+ transporting V0 subunit a1)
- BRD3OS (BRD3 opposite strand)
- C5 (complement C5)
- CALCRL (calcitonin receptor like receptor)
- CCKBR (cholecystokinin B receptor)
- CCL25 (C-C motif chemokine ligand 25)
- CCND2 (cyclin D2)
- CEP104 (centrosomal protein 104)
- CEP76 (centrosomal protein 76)
- CMAS (cytidine monophosphate N-acetylneuraminic acid synthetase)
- COCH (cochlin)
- CYP2W1 (cytochrome P450 family 2 subfamily W member 1)
- DCAF11 (DDB1 and CUL4 associated factor 11)
- DENND2D (DENN domain containing 2D)
- DGCR11 (DiGeorge syndrome critical region gene 11)
- DICER1 (dicer 1, ribonuclease III)
- EAPP (E2F associated phosphoprotein)
- EDA (ectodysplasin A)
- ERG28 (ergosterol biosynthesis 28 homolog)
- FAM149B1 (family with sequence similarity 149 member B1)
- FLJ42627 (uncharacterized LOC645644)
- GNRHR (gonadotropin releasing hormone receptor)
- HAVCR1 (hepatitis A virus cellular receptor 1)
- HIC2 (HIC ZBTB transcriptional repressor 2)
- HNRNPA3 (heterogeneous nuclear ribonucleoprotein A3)
- HOMER2 (homer scaffold protein 2)
- HSP90B1 (heat shock protein 90 beta family member 1)
- IDUA (alpha-L-iduronidase)
- IL12A (interleukin 12A)
- IL17RC (interleukin 17 receptor C)
- INVS (inversin)
- JUN (Jun proto-oncogene, AP-1 transcription factor subunit)
- KDM4A (lysine demethylase 4A)
- KDM4B (lysine demethylase 4B)
- KDM4C (lysine demethylase 4C)
- KIF18B (kinesin family member 18B)
- KLHL9 (kelch like family member 9)
- KLK13 (kallikrein related peptidase 13)
- LDB1 (LIM domain binding 1)
- MEAK7 (MTOR associated protein MEAK7)
- MELK (maternal embryonic leucine zipper kinase)
- MSX1 (msh homeobox 1)
- NOX1 (NADPH oxidase 1)
- NPHP4 (nephrocystin 4)
- NR0B1 (nuclear receptor subfamily 0 group B member 1)
- NR0B2 (nuclear receptor subfamily 0 group B member 2)
- NR4A2 (nuclear receptor subfamily 4 group A member 2)
- OPRPN (opiorphin prepropeptide)
- PATJ (PATJ crumbs cell polarity complex component)
- PDLIM4 (PDZ and LIM domain 4)
- PLEKHA5 (pleckstrin homology domain containing A5)
- PLEKHA6 (pleckstrin homology domain containing A6)
- PLIN2 (perilipin 2)
- PLXNB2 (plexin B2)
- PNP (purine nucleoside phosphorylase)
- POLR1HASP (POLR1H antisense, pseudogene)
- POU3F2 (POU class 3 homeobox 2)
- PPP1R7 (protein phosphatase 1 regulatory subunit 7)
- PRDM2 (PR/SET domain 2)
- PTK2B (protein tyrosine kinase 2 beta)
- PTMA (prothymosin alpha)
- RAB3GAP1 (RAB3 GTPase activating protein catalytic subunit 1)
- RGS9 (regulator of G protein signaling 9)
- RNF34 (ring finger protein 34)
- SEC23A (SEC23 homolog A, COPII component)
- SIGLEC8 (sialic acid binding Ig like lectin 8)
- SMYD3 (SET and MYND domain containing 3)
- SNX3 (sorting nexin 3)
- SORBS3 (sorbin and SH3 domain containing 3)
- SYTL2 (synaptotagmin like 2)
- TADA3 (transcriptional adaptor 3)
- TAX1BP1 (Tax1 binding protein 1)
- TBC1D1 (TBC1 domain family member 1)
- TCF12 (transcription factor 12)
- TG (thyroglobulin)
- TJAP1 (tight junction associated protein 1)
- TLE4 (TLE family member 4, transcriptional corepressor)
- TM9SF1 (transmembrane 9 superfamily member 1)
- WWOX (WW domain containing oxidoreductase)
- ZNF132 (zinc finger protein 132)
- ZNF783 (zinc finger protein 783)
- ZNF787 (zinc finger protein 787)
- ZNF79 (zinc finger protein 79)
- ZNF839 (zinc finger protein 839)
- ZNF84 (zinc finger protein 84)
- ZNF93 (zinc finger protein 93)
- ZNHIT1 (zinc finger HIT-type containing 1)
- ZNHIT2 (zinc finger HIT-type containing 2)
- ZNHIT3 (zinc finger HIT-type containing 3)
- ZNHIT6 (zinc finger HIT-type containing 6)
- ZNRF4 (zinc and ring finger 4)
- ZP2 (zona pellucida glycoprotein 2)
- ZPBP (zona pellucida binding protein)
- ZRSR2 (zinc finger CCCH-type, RNA binding motif and serine/arginine rich 2)
- ZSCAN12 (zinc finger and SCAN domain containing 12)
- ZSCAN16 (zinc finger and SCAN domain containing 16)
- ZYX (zyxin)
- ZZEF1 (zinc finger ZZ-type and EF-hand domain containing 1)

Down-regulated or lower (87):
- ABCG1 (ATP binding cassette subfamily G member 1)
- ABHD2 (abhydrolase domain containing 2, acylglycerol lipase)
- ADAMTS2 (ADAM metallopeptidase with thrombospondin type 1 motif 2)
- ADGRB3 (adhesion G protein-coupled receptor B3)
- ALOX5AP (arachidonate 5-lipoxygenase activating protein)
- ALX3 (ALX homeobox 3)
- AOX1 (aldehyde oxidase 1)
- AQP1 (aquaporin 1 (Colton blood group))
- ARHGAP35 (Rho GTPase activating protein 35)
- ARID1A (AT-rich interaction domain 1A)
- ARID4B (AT-rich interaction domain 4B)
- ARPC2 (actin related protein 2/3 complex subunit 2)
- ASCL1 (achaete-scute family bHLH transcription factor 1)
- ASMT (acetylserotonin O-methyltransferase)
- ATG9A (autophagy related 9A)
- ATN1 (atrophin 1)
- ATP2A3 (ATPase sarcoplasmic/endoplasmic reticulum Ca2+ transporting 3)
- ATP2B2 (ATPase plasma membrane Ca2+ transporting 2)
- ATXN10 (ataxin 10)
- ATXN7L1 (ataxin 7 like 1)
- B4GALT7 (beta-1,4-galactosyltransferase 7)
- BABAM2 (BRISC and BRCA1 A complex member 2)
- BAIAP2 (BAR/IMD domain containing adaptor protein 2)
- BBLN (bublin coiled coil protein)
- BET1 (Bet1 golgi vesicular membrane trafficking protein)
- BTBD1 (BTB domain containing 1)
- CA4 (carbonic anhydrase 4)
- CACNB1 (calcium voltage-gated channel auxiliary subunit beta 1)
- CCHCR1 (coiled-coil alpha-helical rod protein 1)
- CCN2 (cellular communication network factor 2)
- CD47 (CD47 molecule)
- CD8B (CD8 subunit beta)
- COL18A1 (collagen type XVIII alpha 1 chain)
- CPNE3 (copine 3)
- CREB3L1 (cAMP responsive element binding protein 3 like 1)
- CTNND1 (catenin delta 1)
- CYFIP2 (cytoplasmic FMR1 interacting protein 2)
- CYP3A43 (cytochrome P450 family 3 subfamily A member 43)
- DAG1 (dystroglycan 1)
- DDR1 (discoidin domain receptor tyrosine kinase 1)
- DDX3Y (DEAD-box helicase 3 Y-linked)
- DIP2A (DIP2 acetate--CoA ligase A)
- DOCK9 (dedicator of cytokinesis 9)
- EED (embryonic ectoderm development)
- EGFR (epidermal growth factor receptor)
- EIF2B3 (eukaryotic translation initiation factor 2B subunit gamma)
- EPAS1 (endothelial PAS domain protein 1)
- EPRS1 (glutamyl-prolyl-tRNA synthetase 1)
- ERN1 (endoplasmic reticulum to nucleus signaling 1)
- FCHSD2 (FCH and double SH3 domains 2)
- FEV (FEV transcription factor, ETS family member)
- FGF12 (fibroblast growth factor 12)
- FMO2 (flavin containing dimethylaniline monoxygenase 2)
- FPGT (fucose-1-phosphate guanylyltransferase)
- GATA3 (GATA binding protein 3)
- GFAP (glial fibrillary acidic protein)
- GH1 (growth hormone 1)
- GNG5 (G protein subunit gamma 5)
- GTF2E2 (general transcription factor IIE subunit 2)
- HCG4B (HLA complex group 4B)
- HDAC6 (histone deacetylase 6)
- HDGFL3 (HDGF like 3)
- HEATR1 (HEAT repeat containing 1)
- HNRNPH2 (heterogeneous nuclear ribonucleoprotein H2)
- HNRNPH3 (heterogeneous nuclear ribonucleoprotein H3)
- HS3ST1 (heparan sulfate-glucosamine 3-sulfotransferase 1)
- ICAM3 (intercellular adhesion molecule 3)
- IGFBP1 (insulin like growth factor binding protein 1)
- KCTD12 (potassium channel tetramerization domain containing 12)
- KIF14 (kinesin family member 14)
- KLF3-AS1 (KLF3 antisense RNA 1)
- MBNL1 (muscleblind like splicing regulator 1)
- MBOAT7 (membrane bound acylglycerophosphatidylinositol O-acyltransferase MBOAT7)
- MTCL1 (microtubule crosslinking factor 1)
- NALF2 (NALCN channel auxiliary factor 2)
- NCK2 (NCK adaptor protein 2)
- NMT1 (N-myristoyltransferase 1)
- NRG1 (neuregulin 1)
- PDPK1 (3-phosphoinositide dependent protein kinase 1)
- PIK3R4 (phosphoinositide-3-kinase regulatory subunit 4)
- PLSCR1 (phospholipid scramblase 1)
- PLXND1 (plexin D1)
- SKIC2 (SKI2 subunit of superkiller complex)
- SMAD3 (SMAD family member 3)
- TMCO1 (transmembrane and coiled-coil domains 1)
- TMEM267 (transmembrane protein 267)
- YWHAE (tyrosine 3-monooxygenase/tryptophan 5-monooxygenase activation protein epsilon)
